Set: Fluvoxamine (maleate)_SW1417
Species: Homo sapiens
Database: Harmonizome dataset Tahoe Therapeutics Tahoe 100M Perturbation Atlas
Description: Fluvoxamine (maleate) perturbation in SW1417 cell line (Tahoe Therapeutics)
Set type: drug perturbation
Association: gene-drug perturbation associations by differential expression of gene following drug perturbation
Measurement: gene expression by RNA-seq

Increased expression (100):
FTH1, HSP90AA1, PCBP2, PPP1R15A, FTL, HSP90AB1, RPS12, EEF2, HIVEP2, RPS3, APLP2, PICALM, CEMIP, CSNK1A1, CLDN4, RCOR1, DNAJC5, MYH9, MYO1E, BRD2, NCEH1, PDLIM5, RPL37A, SRRM2, RPS17,
ADM, AKAP13, CEMIP2, EIF5, INTS6, ABTB2, CTBP2, HNRNPA1, RPS2, TMF1, NEBL, SEMA3B, ARHGEF12, DIAPH1, PNN, YAP1, VEGFA, PRRC2C, RPL35A, HNRNPUL2, TJP1, FLNA, HSPA8, ATF4, ARIH1,
CCNL1, ZSWIM6, B2M, TXNIP, KDM6A, RPL3, SET, SSRP1, OGT, SAMD4A, DSPP, MYH14, EIF3A, IFRD1, SMAD3, OSBPL10, ZFP36, ETV6, EIF4B, MGAT5, ARHGAP26, SFTPA2, LRCH1, MALT1, CUL3,
PCDH1, NPM1, EGFR, STC2, FOSB, SHB, CCNY, USP9X, NSUN6, PSME4, RPS6, SYNE2, CRIM1, DOCK5, WLS, ANKRD12, ACTN1, JARID2, RPL9, HKDC1, AKAP9, NDRG1, HDGF, LIMS1, FAM13B

Decreased expression (100):
GAPDH, PTMA, KRT8, HSPA5, PABPC1, TMEM123, KRT18, DCBLD2, GPRC5A, IER3, ACTN4, GNAS, CCND1, ANXA2, YWHAZ, RAD21, H1-0, SCD, LOC112694756, TMSB10, ARFGEF2, S100A10, ARL6IP1, RAB1A, TAX1BP1,
SDC4, MAML2, RHEB, IRF2BP2, ACTG1, AHNAK, PERP, RPL32, RPS21, HDLBP, ARF1, S100A6, SNX9, SQSTM1, SERINC5, GARS1, CSE1L, CANX, RPS24, OSBPL3, PPDPF, RPL8, STAU1, TPT1, BZW1,
NDFIP1, SLC38A1, ZFR, YWHAB, COPB2, HNRNPA2B1, ZMYND8, CALM2, HNRNPK, ZNF217, UBC, STT3B, RPLP1, UBE2V1, CDCP1, TPX2, USP3, KMT2E, FAM3C, PLEKHB2, UBE2H, KDM7A, SEPTIN7, DEK, CD46,
KPNB1, SLC25A36, JMJD1C, FRMD5, RPL4, DLG1, PPP1CC, ADNP, CTNNB1, NF1, RPL27A, TM9SF3, ITGB4, CTSD, TUBB, EHBP1, DSG2, ZNF292, RPLP0, MATR3, HMGB2, MARCHF6, NAMPT, RYBP, MAP4
